# CPC016 ASC 24H-mevastatin-10.0

Organism: Homo sapiens
Source: Enrichr library LINCS L1000 Chem Pert
Set type: genes differentially expressed after treatment with a drug or compound
Resource: https://clue.io/

Up-regulated or higher (41):
- ABHD2 (abhydrolase domain containing 2, acylglycerol lipase)
- ABHD5 (abhydrolase domain containing 5, lysophosphatidic acid acyltransferase)
- ABRAXAS2 (abraxas 2, BRISC complex subunit)
- ADAMTS2 (ADAM metallopeptidase with thrombospondin type 1 motif 2)
- ANK1 (ankyrin 1)
- APOOL (apolipoprotein O like)
- ATF4 (activating transcription factor 4)
- BLOC1S1 (biogenesis of lysosomal organelles complex 1 subunit 1)
- BRAP (BRCA1 associated protein)
- BUB1 (BUB1 mitotic checkpoint serine/threonine kinase)
- C2CD2L (C2CD2 like)
- C6orf62 (chromosome 6 open reading frame 62)
- CACNA1I (calcium voltage-gated channel subunit alpha1 I)
- CALCRL (calcitonin receptor like receptor)
- CENPM (centromere protein M)
- CENPS (centromere protein S)
- CEP135 (centrosomal protein 135)
- CHIC2 (cysteine rich hydrophobic domain 2)
- CRYGB (crystallin gamma B)
- CRYGC (crystallin gamma C)
- CYFIP2 (cytoplasmic FMR1 interacting protein 2)
- DHRS12 (dehydrogenase/reductase 12)
- DRD1 (dopamine receptor D1)
- ERG (ETS transcription factor ERG)
- GCAT (glycine C-acetyltransferase)
- GPC4 (glypican 4)
- H2AC11 (H2A clustered histone 11)
- HEMK1 (HemK methyltransferase 1, mitochondrial release factors N(5)-glutamine)
- HESX1 (HESX homeobox 1)
- HOMER2 (homer scaffold protein 2)
- HSPH1 (heat shock protein family H (Hsp110) member 1)
- IL17RC (interleukin 17 receptor C)
- LIPA (lipase A, lysosomal acid type)
- NAXD (NAD(P)HX dehydratase)
- NFX1 (nuclear transcription factor, X-box binding 1)
- NTRK2 (neurotrophic receptor tyrosine kinase 2)
- POLD4 (DNA polymerase delta 4, accessory subunit)
- PRR34 (PRR34 long non-coding RNA)
- SPDEF (SAM pointed domain containing ETS transcription factor)
- ZSCAN5A (zinc finger and SCAN domain containing 5A)
- ZSWIM1 (zinc finger SWIM-type containing 1)

Down-regulated or lower (66):
ABCC5, AGER, ALDH3A2, AOX1, ARHGAP35, ASMT, ASS1, ATN1, AVIL, BAD, BCLAF1, C2CD2, CASP1, CDC16, CDC40, CDKN2D, CEP76, CLCNKB, CPNE6, CXCR4, DENND2D, DUSP3, EIF4E2, EMC7, FAM149B1,
FGA, FGFR2, FOLH1, GABRR2, GAPDH, GUCY1A2, HTR2C, HTR3A, IKBKE, IPO7, ISYNA1, ITGA5, JMJD7, KIAA0509, KLHL21, LIMCH1, MAU2, MYL9, NPEPL1, NR0B1, NR0B2, NSDHL, PDE4DIP, PRPF18, PTPN21,
PUS7L, REEP4, RFX5, RPA1, RREB1, RRN3P1, SNX11, SRC, STAT5B, STK38, TCERG1, TIMM17B, TIPARP, WNT7A, WSB2, ZNF232
